# BRD-K81160595

Organism: Homo sapiens
Source: Harmonizome dataset LINCS L1000 CMAP Chemical Perturbation Consensus Signatures
Set type: small molecule perturbation
Association: gene-small molecule associations by differential expression of gene following small molecule perturbation
Measurement: gene expression by L1000 assay

Increased expression (225):
PYCR1, KRT4, LHX5, VCX2, MYF6, DTYMK, DUSP13B, RCC1L, KAZALD1, UTP14A, IFT56, STAMBP, PRPF19, COQ7, TIMM22, FOXN1, KRT84, SLC39A1, DIO3, TWNK, S100A12, NELL1, RPP30, TBC1D30, HRC,
GRWD1, MTG1, METTL1, TOR3A, MECR, PEX10, GPR32, CLIC1, EIF4A1, CHML, DTNB, EMC6, METTL22, AP3S2, LAMA1, KCNC2, NTN3, ZBTB7C, YIPF2, NFE2L2, MTHFR, NUBP1, NEUROG3, GEMIN7, OGFOD2,
TRIOBP, AAGAB, KYNU, TAPBPL, GEMIN6, TPD52L2, DDX10, TMED3, TMEM186, KRT33B, COPS6, CCL25, SDF4, ADRB1, TRAPPC3, ERGIC3, NOC3L, MYL5, NPM3, VSX1, ZNF134, H2AC8, TBC1D22A, SGCA, DRC8,
ECEL1, MSX2, BTRC, KRT33A, C11orf68, SGF29, STYXL1, HIRIP3, PDX1, NKX2-5, MOCOS, BTD, GUF1, AQP3, CCDC59, ZNF771, IL1B, MOS, PCDHGB4, MCM9, CFAP45, TIPIN, LYZ, TIMM8A, B9D2,
GPATCH3, LRRC17, LBX1, PDLIM4, KSR1, WDR25, CHST10, STAG1, TECTA, HYDIN, VPS50, RITA1, PIMREG, ZNF593, ASMTL-AS1, SPX, SFT2D2, DPM2, IDI2-AS1, THNSL1, SNU13, UPK3A, SECTM1, PPCDC, MKS1,
XPA, LINC01565, COX17, COPZ1, MTMR12, SPOUT1, SLC25A37, MRPL52, TNN, PNKP, ELP5, CYP2F1, MLST8, CD160, BCL2L11, ZNHIT2, HBQ1, PSMC3IP, NEU2, ITGAE, CABP2, OR2J2, SCNN1D, QSER1, PRDM16,
LMAN1L, POLR1F, ABHD14A, TTC12, HGH1, KLHL22, TGFA, ZNF197, MZT2A, DET1, PYGO1, SLC35H1, PSMB10, HSPBP1, PRKAG1, DERL2, H3C1, SLC25A13, RPL3L, FBXO40, QTRT1, TNNI2, UBXN6, ZNF764, NELFB,
MAGEA10, CEP63, ZBTB33, UBE2D4, MAP6D1, ZNF787, MVD, MRPL24, SAP30BP, SNAPC5, THADA, GLB1L2, CYP24A1, DNAJB12, CELA3A, RAB40AL, COMMD9, RIPK1, HLA-DRB6, METTL9, FSTL4, TUBB1, TWF2, EEF2KMT, FAM110D,
GSTM5, DOLPP1, PTGES, BTG2-DT, CHRNB1, UTP25, ARHGAP21, CST8, MPG, PLAUR, SEC14L3, GPN2, STRA6, CASP4, POLR2G, ROM1, ADCK2, TIMM8B, TRIM3, TPSG1, KLRF1, COMMD4, ARMCX6, LSM4, SGSH

Decreased expression (198):
ADH1B, TARDBP, UBR5, TDO2, FNBP1, ROCK1, HELZ, TRAPPC10, NCOA3, TNRC6B, TERF1, AFM, SLC35E2B, API5, PTK2B, DMXL1, APCS, TAF2, HIPK1, SELENOP, SYPL1, ATRN, KTN1, AKAP11, KNG1,
GSTA4, WASHC5, DERL1, TMEM50A, RASSF2, CYP1A2, PJA2, CALD1, TUT4, SMC3, AVIL, SLC35D1, CDH11, MED13, PANK3, HNRNPA3, DHFR, TRIM22, VPS13B, ADH1A, PLPPR4, EIF4G2, THBS2, SLC38A2, SNX1,
CYP2E1, FBXW2, MTDH, RNF139, SORBS1, FILIP1L, BAAT, AOX1, PRRC1, LECT2, HMBOX1, ZNF44, SPON1, MYCBP2, CACNB4, DICER1, GATM, CCNA1, SERINC5, FRMD4B, HSD17B6, COL1A2, ANKRA2, PRR11, PRPSAP1,
ARFGEF1, ANKS1B, MOXD1, ITIH4, ZNF195, EIF3E, USP33, RALYL, RBM8A, SPARC, ZNF160, KIDINS220, C8B, HSPA2, IFNGR1, SPIN1, UGT2B15, FGB, UBQLN4, SERPINA5, RAB14, HP, CFHR2, POLR2J4, CAV2,
TCP11, RBM5, COL3A1, RAD21, TMED10, SPTSSA, LGR4, C6, SLC10A1, NRG1, ITGB7, PIK3CA, PCGF3, CTR9, FAM131B, RBM26, HPS5, C7, CLIC4, SAMD9, KPNA2, F9, COPB1, KCND3, CPB2,
NFASC, RIDA, REC8, TNFRSF8, PCF11, CHD4, ABCA1, NTNG1, RHOBTB3, CEPT1, TLN1, TEX2, PTCH1, PIKFYVE, CYP2C8, FAM13B, PLPPR1, ZNF337, COX6C, SLC36A1, BCL9, SUGP2, JAK1, APPBP2, PPIP5K2,
LCP1, HS3ST3A1, HAO1, CNOT6, STK10, ZNF443, FEM1B, CETN3, SF3B1, MAP4K1, CHD9, DDX3X, RRAS2, ATXN1, PGRMC1, ZNF395, DEFB1, LTN1, ABCB4, FHOD3, IFI16, DIP2A, CELSR2, COL6A1, RECK,
PPP1R16B, F12, MYO9B, LUM, GJA1, AKAP1, AOC3, RASL12, MAP3K9, DAG1, CHST4, ATP10D, ITGAV, PTPN1, AKAP6, UBE2A, EPHB4, IRF9, TASOR, EMC2, OGT, USP32P2, GGA3
